LJP005 MCF7 3H-WH-4-025-3.33
Homo sapiens, Enrichr library LINCS L1000 Chem Pert

Set type: genes differentially expressed after treatment with a drug or compound
Resource: https://clue.io/

Up-regulated or higher (60):
- TUBB2A (tubulin beta 2A class IIa)
- ATP1B1 (ATPase Na+/K+ transporting subunit beta 1)
- ENO2 (enolase 2)
- IFITM1 (interferon induced transmembrane protein 1)
- FJX1 (four-jointed box kinase 1)
- FAM30A (family with sequence similarity 30 member A)
- DUSP14 (dual specificity phosphatase 14)
- LOX (lysyl oxidase)
- ELOVL5 (ELOVL fatty acid elongase 5)
- PI3 (peptidase inhibitor 3)
- HILPDA (hypoxia inducible lipid droplet associated)
- TNFSF10 (TNF superfamily member 10)
- SLC1A3 (solute carrier family 1 member 3)
- TRIM16 (tripartite motif containing 16)
- HOXA10 (homeobox A10)
- PLAT (plasminogen activator, tissue type)
- KRT6B (keratin 6B)
- NR4A3 (nuclear receptor subfamily 4 group A member 3)
- GNAI1 (G protein subunit alpha i1)
- ME1 (malic enzyme 1)
- CDC42 (cell division cycle 42)
- TSKU (tsukushi, small leucine rich proteoglycan)
- KRT17 (keratin 17)
- PNKP (polynucleotide kinase 3'-phosphatase)
- CAPG (capping actin protein, gelsolin like)
- GPX1 (glutathione peroxidase 1)
- BIN1 (bridging integrator 1)
- HOPX (HOP homeobox)
- AKR1C2 (aldo-keto reductase family 1 member C2)
- FCGBP (Fc gamma binding protein)
- SCGB2A2 (secretoglobin family 2A member 2)
- RHOBTB3 (Rho related BTB domain containing 3)
- SPINK2 (serine peptidase inhibitor Kazal type 2)
- TMEM176B (transmembrane protein 176B)
- CLDN4 (claudin 4)
- MET (MET proto-oncogene, receptor tyrosine kinase)
- ECI2 (enoyl-CoA delta isomerase 2)
- PECR (peroxisomal trans-2-enoyl-CoA reductase)
- MSX1 (msh homeobox 1)
- CLDN3 (claudin 3)
- CA12 (carbonic anhydrase 12)
- IGHM (immunoglobulin heavy constant mu)
- BPGM (bisphosphoglycerate mutase)
- AKR1C3 (aldo-keto reductase family 1 member C3)
- SLC16A3 (solute carrier family 16 member 3)
- TNNT1 (troponin T1, slow skeletal type)
- EFNB2 (ephrin B2)
- RAP1GAP (RAP1 GTPase activating protein)
- TARBP1 (tRNA guanosine 2 -O-methyltransferase TARBP1)
- AKR1B1 (aldo-keto reductase family 1 member B)
- CLCN3 (Cl-/H+ antiporter 3)
- CHMP2A (charged multivesicular body protein 2A)
- EGFR (epidermal growth factor receptor)
- RETREG1 (reticulophagy regulator 1)
- SMYD3 (SET and MYND domain containing 3)
- IGFBP6 (insulin like growth factor binding protein 6)
- KRT6A (keratin 6A)
- TCIM (transcriptional and immune response regulator)
- TTC38 (tetratricopeptide repeat domain 38)
- RARRES1 (retinoic acid receptor responder 1)

Down-regulated or lower (61):
IGL, PHLDA1, BTG1, HSPH1, CXCL8, CDH1, ISOC1, SLC38A1, NELL2, SLC38A2, MAN1A1, SCUBE2, MT1M, ADA2, STAT3, TFRC, PTPRO, EGR1, RFX5, CKLF, RIOX2, S100P, PPIF, ATP6V0B, GALNT3,
ASAP1, ADRB2, SERINC5, ITM2A, PRELP, DNAJC6, JAG1, COL14A1, ALOX5, SORL1, SEMA3C, RPS11, CLC, MXRA5, THBS2, GPNMB, MPO, FN1, SFRP1, ACVR1, PPP3CA, GAGE3, XPNPEP1, SNX7, COL11A1,
ALB, LYZ, ASPN, ALCAM, DHRS2, POSTN, FRZB, CPE, BIRC3, HGF, PTGER4
